Organism: Homo sapiens
Source: Harmonizome dataset LINCS L1000 CMAP Signatures of Differentially Expressed Genes for Small Molecules
Set type: small molecule perturbation
Association: gene-small molecule associations by differential expression of gene following small molecule perturbation
Measurement: gene expression by L1000 assay

Increased expression (151):
1060P11.3, AAMDC, ABHD4, ACKR3, ADD3, ADGRG1, AIF1, AKR1C3, ALAD, ALDH3A2, ALDH5A1, AQP3, ARMCX6, ARPC3, BCL6, BHLHE41, BLNK, BST2, CAPN1, CCDC28A, CD74, CD9, CEACAM5, CEBPA, CFB,
CLEC7A, CLU, COL1A2, COL3A1, CREBL2, CRIP1, CSTA, CTSL, CYFIP2, CYP4B1, DACH1, DDB2, DENND2D, DHCR24, EFNA1, ELF3, ENPP4, EPB41L1, EPCAM, EPHX1, ERBB3, F13A1, FDFT1, FGFR2, FOXJ3,
GABARAPL2, GADD45B, GBP2, GJA1, GLRX, GLUL, GRN, GULP1, H2AC6, HBP1, HECA, HLA-DQA1, HLA-DRA, HMGCS1, HMOX1, HNMT, HSD17B7, HSPA6, IFI27, IGFBP7, ITGBL1, KDM3A, KLHDC2, KLHL24, LDLR,
LRIG1, LXN, LYZ, MAN2B1, MARCKS, MERTK, MSLN, MUC1, MUC16, MVP, MX2, NBR1, NMRK1, NNMT, NOTCH3, NUPR1, P4HTM, PBX1, PDZK1IP1, PLAAT3, PLAAT4, PLSCR4, POSTN, PPBP, PRKCD,
PSMB10, PTPN6, PYCARD, RAB25, RAB31, RABGAP1, RARRES1, RARRES2, RASSF2, RBM47, RNASE1, RNASE6, RNASET2, S100A8, S100A9, SCNN1A, SCPEP1, SEL1L3, SELENBP1, SELENOP, SH3YL1, SLC11A2, SLC16A4, SLC7A7, SLPI,
SORL1, SPARC, SPINT2, SRGN, STAB1, STAT3, SULT1A1, SULT1A2, TBC1D9, TMT1A, TNFSF13, TNS1, TOB1, TRAK2, TRIM2, TRIM22, TRIM38, TSC22D3, TYROBP, UBA7, UBE2L6, VAMP8, VCAN, VTCN1, ZBTB18,
ZNF185

Decreased expression (92):
- CTNNAL1 (catenin alpha like 1)
- BMP2 (bone morphogenetic protein 2)
- NOC3L (NOC3 like DNA replication regulator)
- SPRED2 (sprouty related EVH1 domain containing 2)
- CAVIN1 (caveolae associated protein 1)
- TNC (tenascin C)
- RANBP1 (RAN binding protein 1)
- NT5E (5'-nucleotidase ecto)
- RRM2 (ribonucleotide reductase regulatory subunit M2)
- LPL (lipoprotein lipase)
- MRTO4 (MRT4 homolog, ribosome maturation factor)
- SERPINE2 (serpin family E member 2)
- BZW2 (basic leucine zipper and W2 domains 2)
- ITM2A (integral membrane protein 2A)
- H2AX (H2A.X variant histone)
- MYBL1 (MYB proto-oncogene like 1)
- CXCL8 (C-X-C motif chemokine ligand 8)
- CDC25A (cell division cycle 25A)
- HIRA (histone cell cycle regulator)
- MICAL2 (microtubule associated monooxygenase, calponin and LIM domain containing 2)
- PBK (PDZ binding kinase)
- NOP16 (NOP16 nucleolar protein)
- SPRY2 (sprouty RTK signaling antagonist 2)
- GADD45A (growth arrest and DNA damage inducible alpha)
- RGS2 (regulator of G protein signaling 2)
- FYN (FYN proto-oncogene, Src family tyrosine kinase)
- G0S2 (G0/G1 switch 2)
- FOSL1 (FOS like 1, AP-1 transcription factor subunit)
- CCND1 (cyclin D1)
- AP2B1 (adaptor related protein complex 2 subunit beta 1)
- DUSP2 (dual specificity phosphatase 2)
- EREG (epiregulin)
- PRMT1 (protein arginine methyltransferase 1)
- TMEM45A (transmembrane protein 45A)
- SLC43A3 (solute carrier family 43 member 3)
- CTPS1 (CTP synthase 1)
- MTHFD1 (methylenetetrahydrofolate dehydrogenase, cyclohydrolase and formyltetrahydrofolate synthetase 1)
- TGFA (transforming growth factor alpha)
- TPM1 (tropomyosin 1)
- ALDH1A3 (aldehyde dehydrogenase 1 family member A3)
- PRDX4 (peroxiredoxin 4)
- SRM (spermidine synthase)
- PRSS23 (serine protease 23)
- CD44 (CD44 molecule (IN blood group))
- NIBAN1 (niban apoptosis regulator 1)
- CAV1 (caveolin 1)
- CLTB (clathrin light chain B)
- TUBB (tubulin beta class I)
- SEPTIN11 (septin 11)
- ID1 (inhibitor of DNA binding 1)
- MYBL2 (MYB proto-oncogene like 2)
- NOP56 (NOP56 ribonucleoprotein)
- EIF5A (eukaryotic translation initiation factor 5A)
- TFF3 (trefoil factor 3)
- SNRPB (small nuclear ribonucleoprotein polypeptides B and B1)
- TIPIN (TIMELESS interacting protein)
- TMEM158 (transmembrane protein 158)
- TUBB6 (tubulin beta 6 class V)
- COTL1 (coactosin like F-actin binding protein 1)
- CCDC86 (coiled-coil domain containing 86)
- CAV2 (caveolin 2)
- ALDH1A2 (aldehyde dehydrogenase 1 family member A2)
- DUSP4 (dual specificity phosphatase 4)
- TLCD3A (TLC domain containing 3A)
- PMP22 (peripheral myelin protein 22)
- PFKP (phosphofructokinase, platelet)
- NETO2 (neuropilin and tolloid like 2)
- FABP5 (fatty acid binding protein 5)
- SUV39H1 (SUV39H1 histone lysine methyltransferase)
- GAL (galanin and GMAP prepropeptide)
- SDF2L1 (stromal cell derived factor 2 like 1)
- BNIP3 (BCL2 interacting protein 3)
- TUBB2A (tubulin beta 2A class IIa)
- DKC1 (dyskerin pseudouridine synthase 1)
- NOLC1 (nucleolar and coiled-body phosphoprotein 1)
- MRPL12 (mitochondrial ribosomal protein L12)
- PA2G4 (proliferation-associated 2G4)
- TIMM13 (translocase of inner mitochondrial membrane 13)
- TNFRSF12A (TNF receptor superfamily member 12A)
- HBEGF (heparin binding EGF like growth factor)
- IER3 (immediate early response 3)
- UBE2S (ubiquitin conjugating enzyme E2 S)
- FKBP1A (FKBP prolyl isomerase 1A)
- IFRD2 (interferon related developmental regulator 2)
- MFSD12 (major facilitator superfamily domain containing 12)
- POLR2E (RNA polymerase II, I and III subunit E)
- AREG (amphiregulin)
- ENO1 (enolase 1)
- SATB2 (SATB homeobox 2)
- PDAP1 (PDGFA associated protein 1)
- JUN (Jun proto-oncogene, AP-1 transcription factor subunit)
- PHLDA2 (pleckstrin homology like domain family A member 2)

Gene set: BRD-U61997977_WZ-4-145_BT20_24_h_3.33_um
